Organism: Homo sapiens
Source: Enrichr library Drug Perturbations from GEO
Set type: genes differentially expressed after treatment with a drug or compound
Resource: http://www.ncbi.nlm.nih.gov/geo/

Up-regulated or higher (225):
MT-ATP6, SSR4, LYZ, RPS20, FTH1P5, HNRNPA1P10, NBPF9, WBP1L, DPYSL2, ATG14, WASHC2C, SERPINF1, SLC26A11, HLA-DPA1, ERP29, PABPC4, RPS27, MT-ND4, GABARAP, RPS4X, RPL18AP3, CXCR4, GPNMB, PFDN5, PNRC1,
RPL27, CCDC28A, DCAF6, C1QC, DUSP10, CDKN1B, RPS5, CNBP, RNF13, SGK3, HBG2, MAFB, MGAT1, DPEP2, HLA-DQA1, TDP2, TMSB4X, MGLL, RPS29, PLPP3, PLD3, TMEM138, SAT1, DAPK1, PRDX1,
RPS15, HLA-DMA, CYB561A3, CLK1, GPR183, LGALS3, HBE1, MIR663AHG, SLC31A2, PGF, RPL27A, TNFAIP2, RALA, HBB, PLA2G7, LIPA, MICAL1, RPL6, EVI2A, AKR1B1, HLA-DMB, RPL12, B2M, RPL39, RPS4Y1,
PSAP, CD74, NBPF15, RPL23, AMZ2, RPS14P3, RPL9, RPS12, DMXL2, SNHG12, FTL, TOMM7, ATOX1, SGK1, RPL15, BTG1, RPS25, ZFAS1, TMEM140, ANXA1, HBA1, RPL13AP6, ZFP36L2, A2M, FAM21D,
RNF166, GSDME, ZNF721, TALDO1, FUCA1, OXA1L, CSGALNACT2, RPL13, RPL30, RNASE6, TSPAN4, HLA-DRB5, RARRES1, GPX1, SLC18B1, PLIN2, MPP1, RPL34, CFD, RPL26, HLA-E, ERH, LOC100509635, MFSD1, RPL21,
ALDH2, SELENOP, RPL11, HERPUD1, DMXL1, LTA4H, RPL36A, CD68, MS4A7, CTSA, HEXB, HMOX1, IQGAP2, NR1H3, RPS24, RPS11, LPAR6, KLHDC8B, MANBA, TNFRSF14, LGALS1, COX7C, RACK1, NXF1, RPL32,
ASAH1, GM2A, HSPBAP1, CYFIP1, RPL29, RPL3, EVI2B, HLA-DRA, ADAMDEC1, MT-ND3, GAPDH, FTH1, TPT1, SLC16A6, FCGRT, ITM2B, NBPF11, RNASE1, TMEM176A, VWA5A, RPL13A, GRN, BLOC1S2, RASSF3, CLEC2B,
ARRDC2, NPC2, HTRA4, NOTCH2NLA, SIGLEC1, RPS19, RPS2, LOC100133583, BASP1, CD63, CD81, ACP5, RPS17, SDCBP, CD300LF, RPS3A, NACA, C1QA, C5AR1, PPT1, SCO2, F13A1, EEF1G, FCGR2B, ARHGAP17,
DDIT3, HS3ST2, CTSS, NBPF14, MT-CO2, SNHG6, MT-CO1, CPA3, NUPR1, PFKFB3, RPL31, ADA2, SLC25A6, RPS3, GLA, RPLP2, SELENOS, LGMN, JAML, SMIM3, CREG1, CXCL3, UBA52, CTSZ, ATF4

Down-regulated or lower (375):
ABRACL, ACSL1, ACTB, ACTG1, ACTR3, ADAR, AHSP, ALAS1, ALDOA, AMD1, ANP32B, APOBEC3B, ARF4, ARL6IP1, ARPC2, ARPC3, ATP5F1A, ATP5F1B, ATP5MC3, ATP5ME, ATP5MF, ATP5MG, ATP5PF, BEX1, BOLA3,
CA2, CALM1, CAPG, CAPZA1, CBX3, CCL2, CCL22, CCL3, CCL4, CCL8, CCR1, CCT2, CCT3, CCT6A, CCT8, CD14, CD163, CDC20, CDK2AP1, CEBPB, CENPW, CFL1, CHCHD2, CHI3L1, CISH,
CKS2, CLC, CLEC5A, CLIC1, CMPK2, CORO1A, COX5B, COX6B1, COX6C, COX8A, COXFA4L3, CRELD2, CS, CSF2RB, CSK, CSRP1, CTSL, CXCL10, CXCL8, CYB5R3, CYCS, CYP1B1, DAD1, DAZAP1, DBI,
DDIT4, DDX21, DDX39A, DDX60, DDX60L, DEK, DHX15, DNAJA1, DTX3L, DUSP6, DUT, DYNLL1, DYNLT1, EIF3CL, EIF4A3, ENO1, EPDR1, ERFE, EXOC1, FAU, FBP1, FBXO7, FCGR1BP, FCGR1CP, FGL2,
FOS, GARS1, GBP1, GCH1, GDI2, GGCT, GHITM, GLRX, GNAI2, GNG10, GNPDA1, GTF3C6, GYPB, H1-0, H2AC19, H2AZ1, H3-3B, H3P6, H4C3, HACD3, HARS1, HBBP1, HBD, HBM, HCK,
HCLS1, HEMGN, HES6, HIGD1A, HK1, HK3, HLA-B, HMBS, HMMR, HNRNPAB, HNRNPH1, HNRNPK, HNRNPR, HSP90AA1, HSP90AB1, HSPA1A, HSPA1B, HSPA5, HSPA8, HSPD1, HSPE1, IARS1, IDO1, IER3, IFI27,
IFI35, IFI44L, IFIT1, IFIT2, IFIT3, IFITM1, IFITM2, IFITM3, IGSF6, IL1B, IRF7, ISCA1, ISG15, ISG20, ITGB2, JTB, KARS1, KPNA2, KPNB1, LAP3, LAPTM5, LASP1, LBR, LDHA, LDHB,
LOC100131993, LOC100510692, LPL, LSM7, LYN, MALAT1, MANF, MAT2A, MBD4, MIF, MINPP1, MIR1244-3, MMD, MMP12, MMP7, MOB1B, MRPL3, MSMO1, MT-CO3, MT1E, MT1H, MT1X, MT2A, MTCH1, MTHFD1,
MX1, MYD88, MYL12A, MYL6, NCOA4, NDUFA12, NDUFAB1, NDUFB3, NDUFB4, NDUFB9, NDUFC2, NDUFS5, NEAT1, NFE2, NFKBIA, NFKBIZ, NME1, NMI, NOP10, NOP58, NORAD, NT5C3A, OAS1, OASL, ODC1,
PABPC3, PAPSS1, PCLAF, PCNA, PFN1, PGK1, PNP, PNPT1, POMP, PPA1, PPIA, PPIB, PRC1, PRDX4, PRELID1, PRG2, PSMA4, PSMA6, PSMB1, PSMB10, PSMB3, PSMB9, PSMC1, PSMC2, PSMD1,
PSME2, PSTPIP2, PTGES3, PTMA, PTMAP5, PTP4A2, PTTG1, QNG1, RAB1A, RAB5IF, RAC2, RAN, RBBP7, RCC2, RGL1, RHAG, RNASE2, RNF149, RNPS1, RPL35, RPL36, RPL41, RPL8, RPN2, RPS23,
RPS26, RPS9, RRM2, RSAD2, RUMY4, S100A11, S100A4, S100A6, S100A8, S100A9, SAMD9, SAMHD1, SEC61B, SERPINB2, SET, SETP4, SH3BGRL3, SHLD2, SLC25A5, SLC2A6, SLC7A5, SLIRP, SMIM15, SNHG1, SNRPB,
SNRPG, SNX10, SOCS2, SOD1, SPP1, SPTA1, SRSF11, SRSF2, SSB, STAT1, STOM, STRA13, SUMO2, TAF7, TAP1, TBCA, TCEAL9, TCERG1, TCIRG1, TGFBI, TIMP1, TLR2, TM2D2, TMA7, TMBIM4,
TMBIM6, TMEM14B, TMSB10, TMX1, TNFSF10, TNFSF13B, TOMM5, TOP1, TPI1, TRAPPC8, TRIM22, TSPO, TUBA1A, TUBA1B, TUBA1C, TUBB, TUBB3, TUBB4B, TUBB6, TXN, TXNIP, TYMS, TYROBP, UBA2, UBAC1,
UBB, UBC, UBE2N, UBE2S, UBQLN2, UCP2, UQCR11, UQCRC1, UQCRFS1, UROD, USP18, UTP3, VBP1, VDAC3, WARS1, WAS, WDR82, XAF1, XIST, XK, YWHAB, YWHAG, YWHAQ, YWHAZ, ZWINT

Set: imatinib DB00619 human GSE28698 sample 2524
Study: GSE28698
